# Quiflapon

Organism: Homo sapiens
Source: Enrichr library Proteomics Drug Atlas 2023
Set type: proteins whose abundance changes after treatment with a compound
Resource: https://www.nature.com/articles/s41587-022-01539-0

Up-regulated or higher (147):
- PRELID3B (PRELI domain containing 3B)
- IFT70B (intraflagellar transport 70B)
- ADAMTS7 (ADAM metallopeptidase with thrombospondin type 1 motif 7)
- TAF1B (TATA-box binding protein associated factor, RNA polymerase I subunit B)
- PTPN14 (protein tyrosine phosphatase non-receptor type 14)
- UBE2L6 (ubiquitin conjugating enzyme E2 L6)
- GSKIP (GSK3B interacting protein)
- ZNF324 (zinc finger protein 324)
- TRAF5 (TNF receptor associated factor 5)
- COL6A6 (collagen type VI alpha 6 chain)
- PIK3C2B (phosphatidylinositol-4-phosphate 3-kinase catalytic subunit type 2 beta)
- CXCL16 (C-X-C motif chemokine ligand 16)
- AHI1 (Abelson helper integration site 1)
- LTBP1 (latent transforming growth factor beta binding protein 1)
- MCL1 (MCL1 apoptosis regulator, BCL2 family member)
- ST3GAL1 (ST3 beta-galactoside alpha-2,3-sialyltransferase 1)
- TMEM41B (transmembrane protein 41B)
- DUSP14 (dual specificity phosphatase 14)
- FNIP1 (folliculin interacting protein 1)
- NR1D2 (nuclear receptor subfamily 1 group D member 2)
- ARSG (arylsulfatase G)
- GPATCH2 (G-patch domain containing 2)
- DES (desmin)
- LINS1 (lines homolog 1)
- XBP1 (X-box binding protein 1)
- RPE (ribulose-5-phosphate-3-epimerase)
- NECTIN1 (nectin cell adhesion molecule 1)
- TMEM242 (transmembrane protein 242)
- LIPA (lipase A, lysosomal acid type)
- TIMM8B (translocase of inner mitochondrial membrane 8 homolog B)
- ZNF335 (zinc finger protein 335)
- SPPL2B (signal peptide peptidase like 2B)
- TRNP1 (TMF1 regulated nuclear protein 1)
- ADM (adrenomedullin)
- DHCR7 (7-dehydrocholesterol reductase)
- KIAA0930 (KIAA0930)
- TIMM22 (translocase of inner mitochondrial membrane 22)
- SREBF2 (sterol regulatory element binding transcription factor 2)
- ACIN1 (apoptotic chromatin condensation inducer 1)
- COA4 (cytochrome c oxidase assembly factor 4 homolog)
- NUDT7 (nudix hydrolase 7)
- TAF1D (TATA-box binding protein associated factor, RNA polymerase I subunit D)
- PRELID1 (PRELI domain containing 1)
- PIF1 (PIF1 5'-to-3' DNA helicase)
- TCP11L1 (t-complex 11 like 1)
- CCDC158 (coiled-coil domain containing 158)
- GON7 (GON7 subunit of KEOPS complex)
- ARHGEF19 (Rho guanine nucleotide exchange factor 19)
- BAZ2B (bromodomain adjacent to zinc finger domain 2B)
- CAPRIN2 (caprin family member 2)
- VWA1 (von Willebrand factor A domain containing 1)
- GLRX (glutaredoxin)
- TMEM39B (transmembrane protein 39B)
- KCTD5 (potassium channel tetramerization domain containing 5)
- SMIM26 (small integral membrane protein 26)
- PEX2 (peroxisomal biogenesis factor 2)
- NOLC1 (nucleolar and coiled-body phosphoprotein 1)
- EVI5L (ecotropic viral integration site 5 like)
- SLC35A4 (solute carrier family 35 member A4)
- ZNF236 (zinc finger protein 236)
- SYTL2 (synaptotagmin like 2)
- OBSL1 (obscurin like cytoskeletal adaptor 1)
- PIM1 (Pim-1 proto-oncogene, serine/threonine kinase)
- NDUFAB1 (NADH:ubiquinone oxidoreductase subunit AB1)
- ACTL8 (actin like 8)
- FBRSL1 (fibrosin like 1)
- FGFBP1 (fibroblast growth factor binding protein 1)
- CADPS2 (calcium dependent secretion activator 2)
- TMEM219 (transmembrane protein 219)
- ZMAT3 (zinc finger matrin-type 3)
- NR1H2 (nuclear receptor subfamily 1 group H member 2)
- POLR3K (RNA polymerase III subunit K)
- SCAND1 (SCAN domain containing 1)
- TMEM132A (transmembrane protein 132A)
- ST3GAL6 (ST3 beta-galactoside alpha-2,3-sialyltransferase 6)
- ZNF551 (zinc finger protein 551)
- DGKH (diacylglycerol kinase eta)
- NUCB1 (nucleobindin 1)
- CFD (complement factor D)
- TRIM14 (tripartite motif containing 14)
- GATC (glutamyl-tRNA amidotransferase subunit C)
- TRIM44 (TRIM family member 44)
- PITX2 (paired like homeodomain 2)
- NAA38 (N-alpha-acetyltransferase 38, NatC auxiliary subunit)
- FANCF (FA complementation group F)
- KMT2B (lysine methyltransferase 2B)
- SLC2A13 (solute carrier family 2 member 13)
- RNASE4 (ribonuclease A family member 4)
- DNASE1L1 (deoxyribonuclease 1 like 1)
- TFAP2E (transcription factor AP-2 epsilon)
- COQ9 (coenzyme Q9)
- TTLL5 (tubulin tyrosine ligase like 5)
- TMSB10 (thymosin beta 10)
- ANTKMT (adenine nucleotide translocase lysine methyltransferase)
- RNF19A (ring finger protein 19A, RBR E3 ubiquitin protein ligase)
- TRIM41 (tripartite motif containing 41)
- HERPUD1 (homocysteine inducible ER protein with ubiquitin like domain 1)
- TLE5 (TLE family member 5, transcriptional modulator)
- MRFAP1 (Morf4 family associated protein 1)
- ABCC9 (ATP binding cassette subfamily C member 9)
- SF3B5 (splicing factor 3b subunit 5)
- SYNE4 (spectrin repeat containing nuclear envelope family member 4)
- STOML1 (stomatin like 1)
- HSPG2 (heparan sulfate proteoglycan 2)
- MIDN (midnolin)
- APOL2 (apolipoprotein L2)
- NEK4 (NIMA related kinase 4)
- ZNRF1 (zinc and ring finger 1)
- PIGQ (phosphatidylinositol glycan anchor biosynthesis class Q)
- CORO2B (coronin 2B)
- ABRACL (ABRA C-terminal like)
- TMEM177 (transmembrane protein 177)
- DMTF1 (cyclin D binding myb like transcription factor 1)
- FAM135B (family with sequence similarity 135 member B)
- SMPD1 (sphingomyelin phosphodiesterase 1)
- ZC3HAV1 (zinc finger CCCH-type containing, antiviral 1)
- SELENOW (selenoprotein W)
- ZNF827 (zinc finger protein 827)
- GLS (glutaminase)
- PCSK9 (proprotein convertase subtilisin/kexin type 9)
- MCFD2 (multiple coagulation factor deficiency 2, ER cargo receptor complex subunit)
- DNPH1 (2'-deoxynucleoside 5'-phosphate N-hydrolase 1)
- SNAP47 (synaptosome associated protein 47)
- PEX12 (peroxisomal biogenesis factor 12)
- FSTL3 (follistatin like 3)
- ESAM (endothelial cell adhesion molecule)
- ZC3H12A (zinc finger CCCH-type containing 12A)
- NEU3 (neuraminidase 3)
- COA6 (cytochrome c oxidase assembly factor 6)
- SCMH1 (Scm polycomb group protein homolog 1)
- SH2B2 (SH2B adaptor protein 2)
- TMEM135 (transmembrane protein 135)
- CCDC150 (coiled-coil domain containing 150)
- UNC13D (unc-13 homolog D)
- LSM11 (LSM11, U7 small nuclear RNA associated)
- HERC6 (HECT and RLD domain containing E3 ubiquitin protein ligase family member 6)
- FN1 (fibronectin 1)
- UBE2G2 (ubiquitin conjugating enzyme E2 G2)
- VCF1 (VCP nuclear cofactor family member 1)
- HYPK (huntingtin interacting protein K)
- ALAS1 (5'-aminolevulinate synthase 1)
- SMO (smoothened, frizzled class receptor)
- KRIT1 (KRIT1 ankyrin repeat containing)
- EPB41 (erythrocyte membrane protein band 4.1)
- PIGL (phosphatidylinositol glycan anchor biosynthesis class L)
- SIPA1L2 (signal induced proliferation associated 1 like 2)
- ADGRF1 (adhesion G protein-coupled receptor F1)

Down-regulated or lower (144):
COQ5, CETN1, PEX26, RBX1, DGKD, ARSK, RWDD1, ARHGEF6, TTYH3, FAR1, TSPAN3, GREB1, ACTBL2, GRTP1, PTP4A2, KMT2C, ARID3B, DSCAM, ATE1, ENO1, DERPC, DNAJB9, FUS, MED8, SLC16A10,
CELSR3, NCBP2AS2, IFITM3, SLC19A2, POLR2M, DTWD2, UQCC2, SLC4A11, TCAIM, H3-3A, TAF10, TMEM9B, CPE, ZDHHC12, PPP1R11, HOXA9, DST, BCKDK, SLC25A36, FCHSD1, NAXE, SRSF9, NFYB, ITGB2, ADCY10,
ACTN4, TRPT1, HERC3, CNKSR1, NRBF2, PGPEP1, RTL6, TMEM248, ERP29, RHOF, ZNF250, ANKS3, GJC1, SYDE1, PRKCSH, TFPI, PRDX6, SLC7A11, TFR2, ERICH5, DUSP22, PTTG1IP, ZNF33A, LRRK1, RHBDD2,
ZBTB46, MT2A, IGBP1, NASP, ZBED2, NABP2, RGN, TLL2, ZNF581, IFI30, TOR3A, PRMT2, SPHK2, TMBIM6, CLU, BRWD3, RALGAPA1, KMT5B, PHF1, FUBP1, ALKBH5, PPP1R14B, PTPRD, STMN2, PFDN2,
OPA3, TSPAN6, MCF2L, SLC35C1, CLCN7, ULK1, ZBTB6, NTSR1, TMOD3, ATP5IF1, BLOC1S3, GPATCH2L, TMEM106C, TFAP4, ATAD1, GAK, FGF2, CD81, DNM1, UVRAG, PIP, NGFR, ALDH3B1, SPCS1, TUB,
MCTP2, BAG3, LRP12, NIP7, APLF, DDAH1, NDUFS6, CABLES2, RASSF5, NAIF1, ERVMER34-1, IKBKG, SARAF, ALG12, ZNF12, ZNF320, COQ6, CKM, CD2BP2
